Gene list: CPC002 HA1E 24H-wortmannin-10.0
Species: Homo sapiens
Database: Enrichr library LINCS L1000 Chem Pert
Set type: genes differentially expressed after treatment with a drug or compound
Resource: https://clue.io/

Up-regulated or higher (156):
SIGLEC8, PLA2G2E, KCND3, ATXN10, PAH, PTPN13, IGFALS, ARHGEF4, UBR7, IPPK, PIP, GGTLC1, MOCS2, CLDND1, KCNS1, ZFAND5, BRD3OS, GMNN, LMX1B, HLA-DRA, EDA2R, MAPRE3, GTPBP8, ITGB6, REEP4,
ADCY3, TCTA, IREB2, CLEC10A, CCDC144A, BCL6, COPS7B, ELOVL6, ARHGEF12, HDAC6, KLHL27, KCNF1, ITIH4, PNP, SMC3, NPR1, FASTKD5, CXCR5, DGCR6L, ISG20L2, HTR5A, ALDH1L1, NR4A3, STAC, PPID,
GNA11, DST, PRPSAP2, HUNK, GSAP, LILRB3, HBB, RAD50, GGT1, KRT5, MAP4, CEP76, PLEKHH3, GPATCH8, IGHMBP2, CTSE, PRNP, MAGI1, ARMC6, CTNNAL1, H2BC8, NTRK2, MFNG, PSMA7, RPA1,
ABCC8, TAPBPL, ALG12, PGGT1B, DPT, APMAP, TGM1, PHKA1, CYP2A7P1, KCNK7, KCNMA1, PRG4, MLEC, GART, CDC14A, PPIA, HSPA13, GABPB1, TGM2, PSG3, ZNF329, WSB2, CNOT1, PPFIBP2, NPRL3,
AGER, KDM4A, CAD, SPICE1, WSB1, LHCGR, MARS1, NTS, HAX1, NPHP4, CA4, BHMT2, AP2B1, KCNJ5, MLN, ITGB1BP1, TM6SF1, NOP14-AS1, YIPF1, ST8SIA3, BAHCC1, TEAD3, IFNAR1, PCBD1, SNX11,
ITGB5, ALDH1A3, PATJ, LDLRAP1, AHCYL2, FERMT2, HUS1, WNT7A, MPZL1, PIP4K2A, AOX1, SOX11, PKLR, ITGA2B, CNPPD1, SYNRG, FBXO21, NR0B2, HEXB, RREB1, ITCH, PTP4A2, MEAK7, NPEPL1, APOOL,
JAG1, NR0B1, CACYBP, PRPF18, MAB21L1, ETF1

Down-regulated or lower (71):
- ABLIM1 (actin binding LIM protein 1)
- ADCY2 (adenylate cyclase 2)
- AGAP2 (ArfGAP with GTPase domain, ankyrin repeat and PH domain 2)
- AKT1 (AKT serine/threonine kinase 1)
- APC2 (APC regulator of Wnt signaling pathway 2)
- AQP1 (aquaporin 1 (Colton blood group))
- ARHGAP25 (Rho GTPase activating protein 25)
- ARHGEF9 (Cdc42 guanine nucleotide exchange factor 9)
- ARTN (artemin)
- ASAP3 (ArfGAP with SH3 domain, ankyrin repeat and PH domain 3)
- ATP4A (ATPase H+/K+ transporting subunit alpha)
- ATXN7L1 (ataxin 7 like 1)
- BABAM2 (BRISC and BRCA1 A complex member 2)
- BCR (BCR activator of RhoGEF and GTPase)
- BNC2 (basonuclin zinc finger protein 2)
- BTC (betacellulin)
- BTG3 (BTG anti-proliferation factor 3)
- C6orf62 (chromosome 6 open reading frame 62)
- CACNB1 (calcium voltage-gated channel auxiliary subunit beta 1)
- CD6 (CD6 molecule)
- CD7 (CD7 molecule)
- CDH4 (cadherin 4)
- CDK12 (cyclin dependent kinase 12)
- CDKN2D (cyclin dependent kinase inhibitor 2D)
- CELSR3 (cadherin EGF LAG seven-pass G-type receptor 3)
- CENPM (centromere protein M)
- CEP135 (centrosomal protein 135)
- CFLAR (CASP8 and FADD like apoptosis regulator)
- CHD7 (chromodomain helicase DNA binding protein 7)
- CHI3L1 (chitinase 3 like 1)
- CLDN7 (claudin 7)
- CLPP (caseinolytic mitochondrial matrix peptidase proteolytic subunit)
- CPS1 (carbamoyl-phosphate synthase 1)
- CPS1-IT1 (CPS1 intronic transcript 1)
- CREBBP (CREB binding lysine acetyltransferase)
- CREBZF (CREB/ATF bZIP transcription factor)
- CYP2A6 (cytochrome P450 family 2 subfamily A member 6)
- DEPDC5 (DEP domain containing 5, GATOR1 subcomplex subunit)
- DHRS2 (dehydrogenase/reductase 2)
- DOK4 (docking protein 4)
- EHD1 (EH domain containing 1)
- ERG (ETS transcription factor ERG)
- ESRRA (estrogen related receptor alpha)
- ESS2 (ess-2 spliceosome associated protein)
- EXT2 (exostosin glycosyltransferase 2)
- FAM215A (family with sequence similarity 215 member A)
- GNAT1 (G protein subunit alpha transducin 1)
- GULP1 (GULP PTB domain containing engulfment adaptor 1)
- H4C4 (H4 clustered histone 4)
- HFE (homeostatic iron regulator)
- IGFBP1 (insulin like growth factor binding protein 1)
- IGFBP2 (insulin like growth factor binding protein 2)
- IKBKE (inhibitor of nuclear factor kappa B kinase subunit epsilon)
- KDELR2 (KDEL endoplasmic reticulum protein retention receptor 2)
- KLF3-AS1 (KLF3 antisense RNA 1)
- NMT1 (N-myristoyltransferase 1)
- NOP14-AS1 (NOP14 antisense RNA 1)
- NTRK2 (neurotrophic receptor tyrosine kinase 2)
- PDIA6 (protein disulfide isomerase family A member 6)
- PIK3C2B (phosphatidylinositol-4-phosphate 3-kinase catalytic subunit type 2 beta)
- PRKACA (protein kinase cAMP-activated catalytic subunit alpha)
- PTK2B (protein tyrosine kinase 2 beta)
- PUM2 (pumilio RNA binding family member 2)
- REX1BD (required for excision 1-B domain containing)
- RTN2 (reticulon 2)
- SLC2A6 (solute carrier family 2 member 6)
- SPX (spexin hormone)
- SSBP2 (single stranded DNA binding protein 2)
- STIMATE (STIM activating enhancer)
- TSPOAP1 (TSPO associated protein 1)
- ZNF862 (zinc finger protein 862)
